Set: CRCGN013_HEPG2_24H:A22
Species: Homo sapiens
Database: Harmonizome dataset Carcinogenome Chemical Perturbation Carcinogenicity Signatures
Description: phenformin 4.97 um perturbation at 24 h in HEPG2 (Carcinogenome)
Set type: small molecule perturbation
Association: gene-small molecule perturbation associations by differential expression of gene following small molecule perturbation
Measurement: gene expression by L1000 assay

Increased expression (35):
MAP7 FCHO1 TBP DNMT3A EZH2 NUDT9 FZD7 PLSCR1 CHEK2 SSBP2 SEL1L3 FPGS ZKSCAN7 CERK DCUN1D4 ENY2 CNPY3 SULF1 HOXA5 RBKS NUP85 ADAMTS3 PTK2 OTUD3 SNX7
ARAP2 GRAMD2B MMP2 GFOD1 FZD4 COA4 EED PXDC1 PIGB POLR2K

Decreased expression (38):
- NVL (nuclear VCP like)
- NT5DC2 (5'-nucleotidase domain containing 2)
- LDHD (lactate dehydrogenase D)
- PPP2R5E (protein phosphatase 2 regulatory subunit B'epsilon)
- MRPS2 (mitochondrial ribosomal protein S2)
- SUPV3L1 (Suv3 like RNA helicase)
- IARS2 (isoleucyl-tRNA synthetase 2, mitochondrial)
- NCK1 (NCK adaptor protein 1)
- RPS5 (ribosomal protein S5)
- CCNB1 (cyclin B1)
- CPSF4 (cleavage and polyadenylation specific factor 4)
- DNAJA3 (DnaJ heat shock protein family (Hsp40) member A3)
- NGRN (neugrin, neurite outgrowth associated)
- MTFR1 (mitochondrial fission regulator 1)
- ZNF586 (zinc finger protein 586)
- CCNB2 (cyclin B2)
- ZNF274 (zinc finger protein 274)
- ETFB (electron transfer flavoprotein subunit beta)
- ST6GALNAC2 (ST6 N-acetylgalactosaminide alpha-2,6-sialyltransferase 2)
- ATP6V0B (ATPase H+ transporting V0 subunit b)
- DNMT1 (DNA methyltransferase 1)
- FBXO28 (F-box protein 28)
- MICU1 (mitochondrial calcium uptake 1)
- TEX10 (testis expressed 10)
- LSR (lipolysis stimulated lipoprotein receptor)
- MRPS16 (mitochondrial ribosomal protein S16)
- OXA1L (OXA1L mitochondrial inner membrane insertase)
- ATG4A (autophagy related 4A cysteine peptidase)
- TRPV2 (transient receptor potential cation channel subfamily V member 2)
- NRIP1 (nuclear receptor interacting protein 1)
- PTCD2 (pentatricopeptide repeat domain 2)
- COL7A1 (collagen type VII alpha 1 chain)
- COMMD3-BMI1 (COMMD3-BMI1 readthrough)
- FOSL1 (FOS like 1, AP-1 transcription factor subunit)
- ABCB7 (ATP binding cassette subfamily B member 7)
- RNF11 (ring finger protein 11)
- TRAP1 (TNF receptor associated protein 1)
- XPO4 (exportin 4)
